BRD-K22246901
Homo sapiens, Harmonizome dataset LINCS L1000 CMAP Chemical Perturbation Consensus Signatures

Set type: small molecule perturbation
Association: gene-small molecule associations by differential expression of gene following small molecule perturbation
Measurement: gene expression by L1000 assay

Increased expression (361):
RPS23, MTHFSD, CRTC1, TAF6L, YIF1B, TNFAIP1, ZNF839, PLXNA3, PCDHA5, RPL30, CIDEC, PLCB2, SLC66A3, MALL, FANCE, TEDC2, NAAA, INF2, BTNL3, RPL23A, GUCA1B, NUDT2, RASSF7, DNASE1, PSKH1,
C6orf47, SLC6A7, AMH, TDP1, SEPTIN8, JPT2, RPL31, RPL41, GSDMD, MYCNOS, SMAD6, LIPE, TCF3, NBR2, TACO1, IGFLR1, GPR173, AGPAT2, RPS18, GDPD2, OR3A3, RPL7A, MYRF, TRAM2, TBC1D22A,
CLBA1, ZNF771, CHPF2, FAM222B, SLC35C1, APOA4, GALT, FRMD1, CLDN15, GBX1, RPS2, PDIA2, UBL4A, RBPJL, INSRR, PCDHGA9, CHRNA6, HDAC11, SAMD4B, CLEC16A, CENPO, DHX58, KLK14, ACADS, ACTL7A,
TRABD, BLTP2, CLCN2, UNC119, LPCAT3, DNASE1L2, DIO3, TRPC4AP, SIN3B, ZNF428, OSGEP, SFTPA2, XRCC1, PEX2, RPL32, STRA6, PICK1, TTC23, CEACAM4, MELTF, MTR, PNLIPRP1, HADHA, UNC93B1, PRMT7,
CDHR5, PMVK, TMEM164, GPR161, TP53I3, C3orf36, AAAS, RPS15A, IKBKG, REV1, MBL1P, ABI2, ANKRD40, DOC2B, IL18BP, RPS6KB2, CCDC134, RPLP1, PACS2, POMT2, TPSG1, NAA10, RPLP0, AKT1, SPTBN4,
RPS14, MXD4, EPN1, ANGEL1, ALOX15, CLPP, ZBTB7B, PNLIPRP2, SLC6A2, MGAT3, HMOX2, C1orf35, SEMA3B, LIG3, AQP7, TULP1, RAB35, UPK1B, ARHGEF15, GHSR, FEZ2, TTPAL, COG4, SFTPC, PRKCG,
CARHSP1, ADAMTS13, MED9, PITX3, NR2F6, TPH1, GRK1, IDUA, ANPEP, RETSAT, TSPAN1, BATF, SCMH1, CPTP, CCKAR, CHMP6, BATF3, EDC3, PPP6R2, SERPINA6, DKKL1, FMNL1, ABCA3, SCGB1A1, R3HDM2,
CEACAM3, MYO19, AOPEP, ROM1, TMEM161A, SIK2, MSL3, SMARCC1, NOS3, NDST1, FGF6, NOS2, TPSD1, RORC, WDR62, CCL22, SCAND2P, GJC2, UNKL, COQ4, PRRG2, MYO1E, KCNIP2, PRKAG1, ANO2,
AANAT, SETD1A, ANO10, BRME1, GABRE, RPS13, MC1R, PYCR3, RPS27A, WDR4, IBA57, IL22RA1, VWA7, TGM2, NRL, VIL1, HERC2, SLC9A5, B9D2, NFKBIL1, CRYGC, PRSS22, BEGAIN, INVS, DGAT1,
B4GAT1, SIT1, HIF1AN, PRPF31, TGIF2, GUCY2C, PDXK, ALPI, LMX1B, ABCA6, FKBP6, SLC5A2, RAB21, ZNF324B, KRT83, OR1F2P, SLC26A2, MRM1, CYP4F12, TREML2, OXT, HEATR1, GCNT3, PAEP, XYLB,
FASTK, OGFR, AGER, TRAPPC10, TBKBP1, GLI1, ADAMTSL4, PAPPA, NOC4L, AVPR1B, KDM4B, CAMTA2, OR1G1, AMDHD2, DDA1, NECTIN2, SLC38A12, LRP3, ZNF592, CASP8, GIT1, SUPT6H, CHST3, BCL2L10, ITSN1,
TYRO3, RPS10, PMS1, LRRC20, MCTP2, TEX264, TCF25, PRPH2, PSMD7, LYRM9, PIP4K2B, FGF18, NPFFR1, CDC42BPB, VIPR1, DYRK1B, NOX5, RECQL5, SCAMP4, CDK5RAP2, MBTPS1, DAPK1, MTNAP1, RRP1, EIF5B,
ZNF821, HEMK1, PRDM12, IER3IP1, ZFYVE9, CCL1, CELP, TNS4, TMPRSS6, PLEKHJ1, CCL13, MAPK4, CYBC1, INS, PIGZ, PDIA5, JAG2, IGFBP2, HNF1A, GJB1, VPS4A, CLDN17, PHLDA3, ZNF767P, PLIN1,
LIMK1, EMD, H2BC13, ARTN, NKX2-1, POGLUT2, PLCG1, LIG1, ABHD4, PLA2G2E, B3GNT3, RANBP3, CUZD1, ERCC2, ZNF8, SLC16A5, AP2A2, B4GALT2, SIL1, IL17RC, WNT4, DDX23, TM4SF20, GNAT1, CHST5,
PPP5C, SCNN1B, SMG6, MATN4, ABCD1, COASY, PCDHGB5, SMPD3, RPL39, C2orf72, TNFRSF13B

Decreased expression (234):
TMEM50A DLG2 TCP10L CNGB3 COL8A2 NRIP3 ARMCX1 HADHB MMP27 ST8SIA3 ARG2 GPR18 LINC00588 TECTA ST3GAL6 GCLC CD5L MYOC ITGA1 LDLRAD4 MAGIX KCNS3 RERGL DNAJC28 UNC5C
SLC34A1 NAA50 CCNB1IP1 SCGB1D1 SDCBP KCNE4 NID2 TEX41 RUNX2 ASCL3 PHACTR1 ATG10 PARP8 PPFIA4 AMPD3 AZGP1P1 RRAGB TBC1D29P ZNF257 DDI2 LINC00339 CROCCP3 TRPC3 CD33 ADH6
SHQ1 FAM110B FOXN2 EIF2B1 NFASC SP4 CCDC198 SPTA1 MBNL1 CRCP MAGEC3 YRDC DLGAP5 BTC MYL4 ZNF442 PYCR1 TRPM2 PTTG3P STRAP TARDBP PRKG1 MYH3 ACSL6 RAPGEF4
APAF1 LATS1 IFNA5 SF3B1 GDF15 ZNF345 MNDA PACC1 SIGLEC15 KCNMA1 AMELX TRPM1 TOPORS SCARF1 IFNA14 H2AX CD68 DIAPH3 IFNA4 CYP4A11 SLITRK3 AGTR1 CTAGE11P HS3ST3B1 C1orf105
GSPT1 SLC45A2 PPT1 FBXO5 RHCE PCSK2 GSR DNM1L BTN1A1 EPHX2 GAL PTTG1 HBS1L SYN3 PTEN DIAPH2 CTSL RIT2 WDR45B GRM7 AP1AR RIC3 LAG3 NEU1 PPP1R3C
LOC100130331 DIO1 ISL1 S100A7 SLC2A2 MAN1A1 SLC25A36 CX3CR1 CASQ2 SLC4A1 FBXO4 MRPL44 IFNA21 NINJ2 LCK FRMPD4 PLK2 TRPC5 ACTC1 HTR2C TIMP3 USPL1 PLA2G4C PIK3C3 ALG6
PELO KRTAP4-7 DCHS1 RBM4B HECW1 SCN1A APOA2 HMGB1 BMPR1B TRIB2 RUNDC3B SNTB1 HRK MYH8 NME1 DIS3 PLPPR1 UBB CETP CFAP68 SNRPN HSPA9 GRM5 AGO3 RRM2
OR2B2 HCRTR2 DCLK1 LRRTM4 NUDT15 NMBR PRUNE2 POU4F2 MED4 KLF2 CACNB2 KCNJ3 ZBTB10 ADARB1 MLF1 PPARGC1A SERPINB1 H2AZ1 PAH PAIP1 PDE5A COX6A1 ISCA1 GMPR2 SERPINA7
BTG1 KEL EPB41L2 NRXN3 SLC38A2 LBH NAV2 ABCB7 LASP1 USP48 TXNRD1 PPP4R2 EIF3I GPR75 NEK1 SERPINI1 ARHGEF12 SSR2 NLGN1 ULBP1 GP6 NGFR FAM76A M6PR NOX4
MTREX CCNB1 RACGAP1 RGS16 IFNA10 ITGA4 S100A11 VPS45 MYH15
